# Regulating Extrinsic Molecule Shh GSE138878 2

Organism: Mus musculus
Source: Enrichr library RNAseq Automatic GEO Signatures Mouse
Set type: genes differentially expressed between conditions of a GEO RNA-seq study

Up-regulated or higher (250):
1110002E22Rik, Abhd4, Acot1, Adamdec1, Adgrv1, Akna, Ankrd27, Ano1, Ap3b1, Arhgap11a, Arhgef2, Arhgef39, Arid3b, Art3, Arx, Asb4, Bcas1, Btg2, Bub1b, C2cd3, Calcoco1, Capza1, Ccl21d, Ccna2, Ccnb1,
Ccnd2, Ccng1, Cd1d1, Cd9, Cdc20, Cdca2, Cdca3, Cdca7, Cdk6, Cemip2, Cenpa, Cenpf, Chd7, Chtf18, Ckap2l, Clasp1, Cntrob, Col22a1, Col27a1, Col28a1, Crb2, Ctbp2, Ctnna1, Cyb5r4, Cyp4f15,
Dbi, Dbx1, Ddr1, Dll1, Dlx1, Dlx2, Dlx5, Dnaaf9, Drd3, Dtx4, Eci2, Ect2, Eda2r, Ednrb, Emp1, Entpd2, Fa2h, Fancg, Fat1, Fgd3, Fgf10, Foxm1, Foxo4, Frmd7, Fst,
Gli1, Glud1, Gm12191, Gm12928, Gm21769, Gm3752, Gm6969, Gm7336, Gm973, Gm9830, Gpr17, Gpt2, Grn, Gtf2i, Gucy1a1, H2az2, Hba-a2, Hhip, Hjurp, Hspa2, Hspa8, Hycc1, Ift80, Igsf11, Inppl1,
Irf3, Irs1, Itih3, Jak2, Kank1, Kcnj10, Kif11, Kif18b, Kifc1, Kiz, Klc4, Knstrn, L3mbtl3, Lap3, Lfng, Lima1, Lims2, Lix1l, Lrrc1, Lxn, Met, Metrn, Mfng, Mki67, Mlc1,
Mob3b, Mro, Msi2, Mxi1, Myo10, Myo7a, Myt1, Ncapd2, Ndrg2, Nedd1, Nes, Nfya, Nhsl1, Nkain4, Nkx2-2, Notch1, Cnp, Ntsr2, Numa1, Nup35, Nwd1, Olig1, Olig2, Palld, Pappa,
Paqr6, Pax6, Pbx3, Pclaf, Pcna, Pcx, Pdia4, Peg10, Phactr4, Pipox, Pla2g7, Plcd4, Plekhb1, Plekhg2, Plpp3, Plxnb2, Pml, Pold1, Ppihl, Ppp1r18, Prag1, Prc1, Prm1, Prokr2, Proser3,
Prox1, Prr11, Psca, Psrc1, Ptch1, Pxdc1, Racgap1, Ramp1, Rapgef3, Rbm20, Rdx, Rftn2, Rfx4, Rgl2, Rnasel, Rnaset2a, Rnd3, Rnf122, Rpa1, Rpgrip1l, Rpl26, Rpl34, Rps18, Rps2-ps13, Rsph3b,
Rtraf, Sall1, Sall3, Scrg1, Sdk2, Sfrp5, Sh3bp4, Slc1a3, Slc25a18, Smoc1, Smo, Sox1, Sox13, Sox2, Sp8, Sp9, Spata31f3, Spon1, St18, Stk36, Sycp1, Syne2, Tbc1d5, Tcp11l2, Tead2,
Tenm2, Thsd7a, Tmpo, Tnfaip8, Tns3, Top2a, Tpx2, Trim36, Troap, Tshz1, Tst, Ttf2, Ttyh1, Ube2c, Uhrf1, Usp43, Vcp, Veph1, Vgll4, Vim, Zbtb40, Zeb1, Zfp219, Zfp704, Zfp738

Down-regulated or lower (250):
6430548M08Rik, A2m, Abtb3, Acsl1, Actr3-ps, Adamts18, Adcy1, Adcy2, Adora2a, Adra2a, Akap5, Amn, Ankrd63, Ano3, Arhgap26, Asns, Astn2, Atp2b2, Atp6ap1l, Auts2, B3glct, Baiap2, Bcl11b, Bcl6, Bend4,
Cacna2d2, Calm2, Camk1d, Casp7, Cbfa2t3, Ccl19-ps4, Ccl27al, Cdh4, Cdh9, Cers6, Chrm3, Cnih3, Cntn2, Cntnap5a, Col25a1, Col6a4, Cplx2, Cplx3, CR974586.6, Crabp1, Csmd3, Cux2, Cx3cl1, Cxcl14, Cygb,
Cyrib, Dach1, Dbpht2, Dclk3, Dgat2, Dio2, Dpp6, Drd2, Ebf1, Ecel1, Egr4, Eif1b, Eno1b, Eno2, Entrep2, Epha3, Epha5, Ephb1, Fbn1, Foxp2, Gabbr2, Gabra5, Gabrg3, Galnt17, Gfra1,
Glra2, Glt1d1, Gm13302, Gm13394, Gm14756, Gm15459, Gm15772, Gm1604a, Gm16425, Gm2163, Gm4366, Gnal, Gnb4, Gng4, Gng7, Gpc6, Gpr158, Gprin3, Gria1, Grid2, Hcn1, Hey1, Hivep3, Hs3st4, Htr1b,
Htr2a, Htr2c, Igf2bp2, Inf2, Ino80c, Ipcef1, Iqsec3, Isl1, Kazn, Kcng1, Kcnip1, Kcnt1, Kctd8, Klf9, Klhl14, Klhl29, Lama3, Lamc2, Lgi2, Lhx6, Lhx8, Lin28b, Lratd1, Lypd1, Lypd6,
Lypd6b, Maf, Mafb, Magel2, Map3k5, Lpcat4, Megf6, Mmp17, Myo3b, Nap1l5, Nav2, Nedd9, Negr1, Neto1, Nexn, Ngef, Nhlh2, Nos1, Nrg3, Nt5dc3, Nxph1, Nxph3, Nxph4, Obscn, Oprl1,
Osbpl10, P2ry1, Palmd, Pappa2, Pcp4, Pcp4l1, Pcsk6, Pde7b, Penk, Pitpnm3, Plxna2, Plxnd1, Pou6f2, Ppp1r13b, Ppp1r1b, Ppp2r2b, Ppp3ca, Prdm16, Prkce, Ptger3, Ptprm, Ptprt, Purb, Rarb, Rasgef1c,
Rasgrp1, Rasl11b, Rbfox1, Rbms3, Rcan2, Reln, Relt, Rgs4, Rimbp2, Ripor2, Rnaset2b, Rorb, Rph3a, Rpl34-ps1, Rps2-ps10, Rps3a2, Rps3a3, Rxrg, Scrn1, Sdk1, Sema3a, Sema3c, Sla, Sertad4, Shisa2,
Sik1, Six3, Slc17a6, Slc22a3, Slc24a2, Slc24a3, Slc30a1, Slc35d3, Slc35f3, Slc6a16, Slc8a3, Snca, Sncb, Sorl1, Sox5, Sst, Sstr2, St8sia5, Stac2, Strip2, Sulf1, Sulf2, Syt6, Tac1, Tagap1,
Tbc1d4, Tbr1, Tgfa, Thbs1, Tle4, Tmem132b, Tmem163, Trank1, Trnp1, Trpc7, Tspan2, Tubb2a, Unc5d, Vcp-rs, Vmn2r15, Vsnl1, Vstm2b, Vstm5, Vwc2, Wnt7b, Xkr4, Xylt1, Zcchc12, Zfhx3, Zfp503

Study: GSE138878
